Gene list: CPC017 ASC 24H-geldanamycin-10.0
Species: Homo sapiens
Database: Enrichr library LINCS L1000 Chem Pert
Set type: genes differentially expressed after treatment with a drug or compound
Resource: https://clue.io/

Up-regulated or higher (150):
- ABCE1 (ATP binding cassette subfamily E member 1)
- ABI2 (abl interactor 2)
- ACTR6 (actin related protein 6)
- ADARB1 (adenosine deaminase RNA specific B1)
- ADCY3 (adenylate cyclase 3)
- ADIPOR2 (adiponectin receptor 2)
- AFP (alpha fetoprotein)
- AGPAT1 (1-acylglycerol-3-phosphate O-acyltransferase 1)
- AGTPBP1 (ATP/GTP binding carboxypeptidase 1)
- ALDH18A1 (aldehyde dehydrogenase 18 family member A1)
- ALDH9A1 (aldehyde dehydrogenase 9 family member A1)
- ALDOA (aldolase, fructose-bisphosphate A)
- ALPG (alkaline phosphatase, germ cell)
- AMN (amnion associated transmembrane protein)
- ANAPC5 (anaphase promoting complex subunit 5)
- ANK1 (ankyrin 1)
- ANKRD12 (ankyrin repeat domain 12)
- ANXA2P1 (annexin A2 pseudogene 1)
- APBB2 (amyloid beta precursor protein binding family B member 2)
- AQP1 (aquaporin 1 (Colton blood group))
- ARGLU1 (arginine and glutamate rich 1)
- ARHGEF18 (Rho/Rac guanine nucleotide exchange factor 18)
- ARRB2 (arrestin beta 2)
- ASCC3 (activating signal cointegrator 1 complex subunit 3)
- ATP2A3 (ATPase sarcoplasmic/endoplasmic reticulum Ca2+ transporting 3)
- ATP2B2 (ATPase plasma membrane Ca2+ transporting 2)
- ATP5F1E (ATP synthase F1 subunit epsilon)
- BCL7C (BAF chromatin remodeling complex subunit BCL7C)
- BIN3-IT1 (BIN3 intronic transcript 1)
- BNC2 (basonuclin zinc finger protein 2)
- C6orf62 (chromosome 6 open reading frame 62)
- CA3 (carbonic anhydrase 3)
- CALD1 (caldesmon 1)
- CALM3 (calmodulin 3)
- CALU (calumenin)
- CAPN10 (calpain 10)
- CCDC90B (coiled-coil domain containing 90B)
- CCNA1 (cyclin A1)
- CCNA2 (cyclin A2)
- CCNC (cyclin C)
- CCND2 (cyclin D2)
- CCNF (cyclin F)
- CD59 (CD59 molecule (CD59 blood group))
- CD81 (CD81 molecule)
- CEP104 (centrosomal protein 104)
- CHD5 (chromodomain helicase DNA binding protein 5)
- CHIC2 (cysteine rich hydrophobic domain 2)
- CHML (CHM like Rab escort protein)
- CLEC1B (C-type lectin domain family 1 member B)
- CLEC4A (C-type lectin domain family 4 member A)
- COCH (cochlin)
- COMMD4 (COMM domain containing 4)
- COMT (catechol-O-methyltransferase)
- COPS8 (COP9 signalosome subunit 8)
- COX7A2 (cytochrome c oxidase subunit 7A2)
- CRH (corticotropin releasing hormone)
- CRISP1 (cysteine rich secretory protein 1)
- CRISP3 (cysteine rich secretory protein 3)
- CRK (CRK proto-oncogene, adaptor protein)
- CRLF1 (cytokine receptor like factor 1)
- CTNNAL1 (catenin alpha like 1)
- CUL5 (cullin 5)
- CYSLTR2 (cysteinyl leukotriene receptor 2)
- DACT1 (dishevelled binding antagonist of beta catenin 1)
- DDB1 (damage specific DNA binding protein 1)
- DICER1 (dicer 1, ribonuclease III)
- DLGAP2 (DLG associated protein 2)
- DMPK (DM1 protein kinase)
- DNAH6 (dynein axonemal heavy chain 6)
- DST (dystonin)
- DYRK2 (dual specificity tyrosine phosphorylation regulated kinase 2)
- EHD2 (EH domain containing 2)
- EI24 (EI24 autophagy associated transmembrane protein)
- EML3 (EMAP like 3)
- EP300 (EP300 lysine acetyltransferase)
- ERG28 (ergosterol biosynthesis 28 homolog)
- ETV2 (ETS variant transcription factor 2)
- F3 (coagulation factor III, tissue factor)
- FASTKD1 (FASTK mitochondrial RNA regulator 1)
- FERMT2 (FERM domain containing kindlin 2)
- FOSL2 (FOS like 2, AP-1 transcription factor subunit)
- FOXM1 (forkhead box M1)
- FUBP1 (far upstream element binding protein 1)
- FZD7 (frizzled class receptor 7)
- G3BP2 (G3BP stress granule assembly factor 2)
- GART (phosphoribosylglycinamide formyltransferase, phosphoribosylglycinamide synthetase, phosphoribosylaminoimidazole synthetase)
- GGCX (gamma-glutamyl carboxylase)
- GPC4 (glypican 4)
- GPER1 (G protein-coupled estrogen receptor 1)
- GREM1 (gremlin 1, DAN family BMP antagonist)
- GRM4 (glutamate metabotropic receptor 4)
- GTF2F1 (general transcription factor IIF subunit 1)
- HBB (hemoglobin subunit beta)
- HIGD1B (HIG1 hypoxia inducible domain family member 1B)
- HIGD2A (HIG1 hypoxia inducible domain family member 2A)
- HIPK2 (homeodomain interacting protein kinase 2)
- HSPH1 (heat shock protein family H (Hsp110) member 1)
- HUNK (hormonally up-regulated Neu-associated kinase)
- HUS1 (HUS1 checkpoint clamp component)
- IFRD1 (interferon related developmental regulator 1)
- IGHM (immunoglobulin heavy constant mu)
- INHBE (inhibin subunit beta E)
- INPP5D (inositol polyphosphate-5-phosphatase D)
- ITGA2B (integrin subunit alpha 2b)
- KRT84 (keratin 84)
- LINC00472 (long independently transcribed non-coding RNA 472)
- LOC440434
- LOC440792
- LOXL1 (lysyl oxidase like 1)
- LSR (lipolysis stimulated lipoprotein receptor)
- LYRM1 (LYR motif containing 1)
- MELK (maternal embryonic leucine zipper kinase)
- MSH6 (mutS homolog 6)
- MTHFR (methylenetetrahydrofolate reductase)
- MVB12B (multivesicular body subunit 12B)
- MYL9 (myosin light chain 9)
- NPY (neuropeptide Y)
- NR1H2 (nuclear receptor subfamily 1 group H member 2)
- NRXN3 (neurexin 3)
- OAZ2 (ornithine decarboxylase antizyme 2)
- ODR4 (odr-4 GPCR localization factor homolog)
- P4HA2 (prolyl 4-hydroxylase subunit alpha 2)
- PGM1 (phosphoglucomutase 1)
- PKP3 (plakophilin 3)
- PNP (purine nucleoside phosphorylase)
- PPAN (peter pan homolog)
- PPARD (peroxisome proliferator activated receptor delta)
- PRB1 (proline rich protein BstNI subfamily 1)
- PRDM5 (PR/SET domain 5)
- PREPL (prolyl endopeptidase like)
- PRP4K (pre-mRNA processing factor kinase PRP4K)
- RAB11B (RAB11B, member RAS oncogene family)
- RAD50 (RAD50 double strand break repair protein)
- RASL12 (RAS like family 12)
- RPL39L (ribosomal protein L39 like)
- SFN (stratifin)
- SLC25A4 (solute carrier family 25 member 4)
- SMC1A (structural maintenance of chromosomes 1A)
- SPAG7 (sperm associated antigen 7)
- STK39 (serine/threonine kinase 39)
- SUGCT (succinyl-CoA:glutarate-CoA transferase)
- TAF1A (TATA-box binding protein associated factor, RNA polymerase I subunit A)
- TBXA2R (thromboxane A2 receptor)
- TCFL5 (transcription factor like 5)
- TRAP1 (TNF receptor associated protein 1)
- TRAPPC3 (trafficking protein particle complex subunit 3)
- WASHC3 (WASH complex subunit 3)
- WDR59 (WD repeat domain 59)
- XBP1 (X-box binding protein 1)
- ZNF586 (zinc finger protein 586)

Down-regulated or lower (129):
- AASDHPPT (aminoadipate-semialdehyde dehydrogenase-phosphopantetheinyl transferase)
- ABCA4 (ATP binding cassette subfamily A member 4)
- ADCY2 (adenylate cyclase 2)
- ADH5 (alcohol dehydrogenase 5 (class III), chi polypeptide)
- ADK (adenosine kinase)
- ALDH6A1 (aldehyde dehydrogenase 6 family member A1)
- ALX3 (ALX homeobox 3)
- AMACR (alpha-methylacyl-CoA racemase)
- AMDHD2 (amidohydrolase domain containing 2)
- APC (APC regulator of Wnt signaling pathway)
- APC2 (APC regulator of Wnt signaling pathway 2)
- APOBEC1 (apolipoprotein B mRNA editing enzyme catalytic subunit 1)
- ARF1 (ARF GTPase 1)
- ARHGAP11A (Rho GTPase activating protein 11A)
- ARHGAP35 (Rho GTPase activating protein 35)
- ART3 (ADP-ribosyltransferase 3 (inactive))
- ASMT (acetylserotonin O-methyltransferase)
- ASRGL1 (asparaginase and isoaspartyl peptidase 1)
- ATG2B (autophagy related 2B)
- ATP2C1 (ATPase secretory pathway Ca2+ transporting 1)
- ATP6V0E1 (ATPase H+ transporting V0 subunit e1)
- ATP6V1D (ATPase H+ transporting V1 subunit D)
- ATPAF2 (ATP synthase mitochondrial F1 complex assembly factor 2)
- B4GALT7 (beta-1,4-galactosyltransferase 7)
- BCR (BCR activator of RhoGEF and GTPase)
- BHLHE40 (basic helix-loop-helix family member e40)
- BID (BH3 interacting domain death agonist)
- BNIP3L (BCL2 interacting protein 3 like)
- C11orf71 (chromosome 11 open reading frame 71)
- C14orf93 (chromosome 14 open reading frame 93)
- CA4 (carbonic anhydrase 4)
- CACTIN (cactin, spliceosome C complex subunit)
- CASP2 (caspase 2)
- CCDC144A (coiled-coil domain containing 144A)
- CCDC59 (coiled-coil domain containing 59)
- CCL18 (C-C motif chemokine ligand 18)
- CCL5 (C-C motif chemokine ligand 5)
- CDC20 (cell division cycle 20)
- CDC40 (cell division cycle 40)
- CDK17 (cyclin dependent kinase 17)
- CDK7 (cyclin dependent kinase 7)
- CENPS (centromere protein S)
- CEP72 (centrosomal protein 72)
- CHMP6 (charged multivesicular body protein 6)
- COASY (Coenzyme A synthase)
- CPNE6 (copine 6)
- CROCC (ciliary rootlet coiled-coil, rootletin)
- CSNK1E (casein kinase 1 epsilon)
- CTTN (cortactin)
- CXCR5 (C-X-C motif chemokine receptor 5)
- CYP3A43 (cytochrome P450 family 3 subfamily A member 43)
- DNAJC4 (DnaJ heat shock protein family (Hsp40) member C4)
- DPP6 (dipeptidyl peptidase like 6)
- DTNB (dystrobrevin beta)
- DYNC2LI1 (dynein cytoplasmic 2 light intermediate chain 1)
- EHMT1 (euchromatic histone lysine methyltransferase 1)
- ELAVL4 (ELAV like RNA binding protein 4)
- EMP1 (epithelial membrane protein 1)
- EP300 (EP300 lysine acetyltransferase)
- EPB41L2 (erythrocyte membrane protein band 4.1 like 2)
- EPS8L2 (EPS8 signaling adaptor L2)
- ERAL1 (Era like 12S mitochondrial rRNA chaperone 1)
- FAM149B1 (family with sequence similarity 149 member B1)
- FER (FER tyrosine kinase)
- FGF5 (fibroblast growth factor 5)
- FRMD4B (FERM domain containing 4B)
- GAD1 (glutamate decarboxylase 1)
- GART (phosphoribosylglycinamide formyltransferase, phosphoribosylglycinamide synthetase, phosphoribosylaminoimidazole synthetase)
- GHR (growth hormone receptor)
- GJB5 (gap junction protein beta 5)
- GLP2R (glucagon like peptide 2 receptor)
- GNAT1 (G protein subunit alpha transducin 1)
- GPATCH1 (G-patch domain containing 1)
- GPRASP3 (G protein-coupled receptor associated sorting protein family member 3)
- GRID2 (glutamate ionotropic receptor delta type subunit 2)
- GRM2 (glutamate metabotropic receptor 2)
- GRN (granulin precursor)
- GTF3C2 (general transcription factor IIIC subunit 2)
- HDAC6 (histone deacetylase 6)
- HDGF (heparin binding growth factor)
- HDGFL3 (HDGF like 3)
- HGD (homogentisate 1,2-dioxygenase)
- HLA-DMA (major histocompatibility complex, class II, DM alpha)
- HMGCR (3-hydroxy-3-methylglutaryl-CoA reductase)
- HMGCS1 (3-hydroxy-3-methylglutaryl-CoA synthase 1)
- HNRNPF (heterogeneous nuclear ribonucleoprotein F)
- HS3ST3A1 (heparan sulfate-glucosamine 3-sulfotransferase 3A1)
- IFRD2 (interferon related developmental regulator 2)
- IKBKE (inhibitor of nuclear factor kappa B kinase subunit epsilon)
- JUN (Jun proto-oncogene, AP-1 transcription factor subunit)
- KIAA0753 (KIAA0753)
- LAMA3 (laminin subunit alpha 3)
- LAP3 (leucine aminopeptidase 3)
- LGI1 (leucine rich glioma inactivated 1)
- LINC00115 (long independently transcribed non-coding RNA 115)
- MAPKBP1 (mitogen-activated protein kinase binding protein 1)
- MNAT1 (MNAT1 component of CDK activating kinase)
- NALF1 (NALCN channel auxiliary factor 1)
- NFX1 (nuclear transcription factor, X-box binding 1)
- NIPSNAP2 (nipsnap homolog 2)
- NTRK2 (neurotrophic receptor tyrosine kinase 2)
- OR10J1 (olfactory receptor family 10 subfamily J member 1)
- PAICS (phosphoribosylaminoimidazole carboxylase and phosphoribosylaminoimidazolesuccinocarboxamide synthase)
- PCLAF (PCNA clamp associated factor)
- PIK3C2B (phosphatidylinositol-4-phosphate 3-kinase catalytic subunit type 2 beta)
- PLEKHH3 (pleckstrin homology, MyTH4 and FERM domain containing H3)
- PLS1 (plastin 1)
- PMVK (phosphomevalonate kinase)
- PRCP (prolylcarboxypeptidase)
- PRKAG2 (protein kinase AMP-activated non-catalytic subunit gamma 2)
- PSMG1 (proteasome assembly chaperone 1)
- PTPRF (protein tyrosine phosphatase receptor type F)
- RAB5A (RAB5A, member RAS oncogene family)
- RAP2A (RAP2A, member of RAS oncogene family)
- RBM15B (RNA binding motif protein 15B)
- RFX5 (regulatory factor X5)
- RRP8 (ribosomal RNA processing 8)
- SH3BP5 (SH3 domain binding protein 5)
- SLC5A6 (solute carrier family 5 member 6)
- SMNDC1 (survival motor neuron domain containing 1)
- SMYD3 (SET and MYND domain containing 3)
- TCP11L1 (t-complex 11 like 1)
- TDRD3 (tudor domain containing 3)
- THAP11 (THAP domain containing 11)
- TLR5 (toll like receptor 5)
- UBE3C (ubiquitin protein ligase E3C)
- URI1 (URI1 prefoldin like chaperone)
- USP22 (ubiquitin specific peptidase 22)
- ZNF443 (zinc finger protein 443)
